Organism: Homo sapiens
Source: Enrichr library FANTOM6 lncRNA KD DEGs
Set type: genes differentially expressed after knockdown, knockout, mutation or overexpression of the named gene
Resource: https://fantom.gsc.riken.jp/6/

Up-regulated or higher (11):
YDJC, ELFN2, PRSS3, GAL, SLC38A5, TMEM158, DIRAS3, THBD, DOCK4, CRIP2, MICOS10-NBL1

Down-regulated or lower (29):
ZCCHC7 ATL1 C1RL-AS1 FOCAD PDE1C NAE1 SGIP1 LINC01278 PCM1 ZFHX3 GSTCD OPCML PHF14 DCLK2 ACYP2 RUSF1 MIR138-1 RBMS3 MTND2P28 CLSTN3 SAMD12 HABP4 DOCK2 GFM2 ATP8B1
PLS3 CLIP1 RAB3B SLC23A2

Set: CKMT2-AS1-ASO_G0247572_09-DEGs
